Organism: Homo sapiens
Source: Harmonizome dataset Carcinogenome Chemical Perturbation Carcinogenicity Signatures
Set type: small molecule perturbation
Association: gene-small molecule perturbation associations by differential expression of gene following small molecule perturbation
Measurement: gene expression by L1000 assay

Increased expression (78):
GSTZ1, STIMATE, CNPY3, VAT1, MOK, PCK2, RAP1GAP, PPARG, RRAGA, SQOR, ZFP36, INPP1, C2CD2, PLCB3, RFNG, TXNRD1, TRIB3, CDC45, CIAO3, CARMIL1, MTHFD2, SYNE2, MVP, EIF4EBP1, ADRB2,
AARS1, CTSL, SQSTM1, ABHD4, CHN1, CCNF, RPP38, MNAT1, SNAP25, DDIT4, RPS6KA1, INPP4B, DYNLT3, TEX10, MYC, LCN2, PEX11A, ADAM10, SFTPB, HERC6, RXYLT1, CDPF1, NANOS3, TNFRSF21, KCNK1,
PHGDH, MTERF3, MCM3, LOC122526780, ABHD6, ADGRE5, INTS3, CLPX, STXBP2, CDK19, TUT1, GAA, PYGL, KEAP1, RIOX2, PAK1IP1, LPGAT1, PHKA1, ICAM1, XPOT, RPL39L, STAP2, HABP4, TBPL1, ABCB6,
MBIP, UBE3C, JADE2

Decreased expression (49):
- CASP7 (caspase 7)
- KDM3A (lysine demethylase 3A)
- PCNA (proliferating cell nuclear antigen)
- DNM1L (dynamin 1L)
- PLEKHJ1 (pleckstrin homology domain containing J1)
- CDC20 (cell division cycle 20)
- TCTN1 (tectonic family member 1)
- NRIP1 (nuclear receptor interacting protein 1)
- BNIP3L (BCL2 interacting protein 3 like)
- PEG10 (paternally expressed 10)
- PECR (peroxisomal trans-2-enoyl-CoA reductase)
- HSD17B11 (hydroxysteroid 17-beta dehydrogenase 11)
- CCNB2 (cyclin B2)
- DNAJA3 (DnaJ heat shock protein family (Hsp40) member A3)
- CDK1 (cyclin dependent kinase 1)
- DHRS7 (dehydrogenase/reductase 7)
- RNASE7 (ribonuclease A family member 7)
- IARS2 (isoleucyl-tRNA synthetase 2, mitochondrial)
- ST6GALNAC2 (ST6 N-acetylgalactosaminide alpha-2,6-sialyltransferase 2)
- LDHD (lactate dehydrogenase D)
- AURKB (aurora kinase B)
- IDH1 (isocitrate dehydrogenase (NADP(+)) 1)
- PGAM4 (phosphoglycerate mutase family member 4)
- ERBB2 (erb-b2 receptor tyrosine kinase 2)
- MAP4K4 (mitogen-activated protein kinase kinase kinase kinase 4)
- PDZD2 (PDZ domain containing 2)
- ZNF274 (zinc finger protein 274)
- DHX29 (DExH-box helicase 29)
- PSRC1 (proline and serine rich coiled-coil 1)
- FBXL12 (F-box and leucine rich repeat protein 12)
- ITFG1 (integrin alpha FG-GAP repeat containing 1)
- HSPA1A (heat shock protein family A (Hsp70) member 1A)
- POLE2 (DNA polymerase epsilon 2, accessory subunit)
- SLC46A3 (solute carrier family 46 member 3)
- YME1L1 (YME1 like 1 ATPase)
- MELK (maternal embryonic leucine zipper kinase)
- EGF (epidermal growth factor)
- PLK1 (polo like kinase 1)
- CAB39 (calcium binding protein 39)
- LSM6 (LSM6 homolog, U6 small nuclear RNA and mRNA degradation associated)
- GTF2A2 (general transcription factor IIA subunit 2)
- HMGCR (3-hydroxy-3-methylglutaryl-CoA reductase)
- FHL2 (four and a half LIM domains 2)
- BNIP3 (BCL2 interacting protein 3)
- ALDOC (aldolase, fructose-bisphosphate C)
- NSDHL (NAD(P) dependent 3-beta-hydroxysteroid dehydrogenase NSDHL)
- CAPRIN2 (caprin family member 2)
- PKP2 (plakophilin 2)
- ARFIP2 (ARF interacting protein 2)

Set: CRCGN009_HEPG2_24H:G07
9-ethyl-9h-carbazol-3-amine hydrochloride 40.0 um perturbation at 24 h in HEPG2 (Carcinogenome)
